LJP006 MCF10A 3H-geldanamycin-0.37
Homo sapiens, Enrichr library LINCS L1000 Chem Pert

Set type: genes differentially expressed after treatment with a drug or compound
Resource: https://clue.io/

Up-regulated or higher (107):
ARHGEF2, P4HA2, FKBP11, GJA1, EDEM1, SEL1L3, CRELD2, CDK2AP2, PROM1, NEU1, PAPSS2, GLRX, COBL, ASCL1, SEC24D, HMOX1, NUCB2, RPS11, SAT1, H2BC8, EIF2AK3, CXCL5, HSPA6, COL6A3, TMEM176B,
LYZ, TBX3, IGLJ3, IGKV4-1, KDELR3, SLC2A10, HERPUD1, PDIA6, SPR, P4HB, PDIA4, COL6A2, HSPH1, SELENOW, HSPB8, HYOU1, RUBCNL, C1S, DNAJB1, IGKV1-5, IGFBP5, JUN, DSP, NEBL, KRT19,
HSPA5, GPER1, RAD9A, CTSH, CLDN10, TSPAN13, ARMCX3, HSPA8, TMEM97, PLOD2, ARMCX1, KIF2C, CHORDC1, HSPB1, HSPD1, LIMCH1, SLC35B1, TGFBI, DDIT3, SDF2L1, OLFML3, MS4A6A, SLC33A1, S100P, PRAME,
AQP4, CXCL12, EDNRB, IGKV3-20, MSMO1, DRC9, SLC16A4, DNAJB4, ADAM12, HSP90B1, HSPE1, LTF, COL3A1, SERPINH1, HMGCS1, IGKC, CHI3L2, IGLV2-23, DNAJB9, CAPN6, ALDH2, SERP1, JCHAIN, MANF, NUPR1,
MMP12, XBP1, MREG, TNFAIP6, HSPA1A, MLLT11, IGL

Down-regulated or lower (66):
- NFKBIA (NFKB inhibitor alpha)
- CAV1 (caveolin 1)
- FKBP5 (FKBP prolyl isomerase 5)
- CCND2 (cyclin D2)
- ERAP2 (endoplasmic reticulum aminopeptidase 2)
- ANPEP (alanyl aminopeptidase, membrane)
- CAV2 (caveolin 2)
- RRS1 (regulator of ribosome synthesis 1)
- DNMBP (dynamin binding protein)
- ZBTB16 (zinc finger and BTB domain containing 16)
- ATP10B (ATPase phospholipid transporting 10B (putative))
- IGF2BP3 (insulin like growth factor 2 mRNA binding protein 3)
- EMP1 (epithelial membrane protein 1)
- MYC (MYC proto-oncogene, bHLH transcription factor)
- WLS (Wnt ligand secretion mediator)
- TFAP2B (transcription factor AP-2 beta)
- DDIT4 (DNA damage inducible transcript 4)
- SERPINE1 (serpin family E member 1)
- EREG (epiregulin)
- SYNGR3 (synaptogyrin 3)
- F2RL1 (F2R like trypsin receptor 1)
- ADRB2 (adrenoceptor beta 2)
- GADD45A (growth arrest and DNA damage inducible alpha)
- C1orf116 (chromosome 1 open reading frame 116)
- EGR3 (early growth response 3)
- DKK3 (dickkopf Wnt signaling pathway inhibitor 3)
- FOSL1 (FOS like 1, AP-1 transcription factor subunit)
- DUSP5 (dual specificity phosphatase 5)
- ARHGDIB (Rho GDP dissociation inhibitor beta)
- HOXB6 (homeobox B6)
- ZFP36 (ZFP36 zinc finger CCCH-type)
- TSPAN8 (tetraspanin 8)
- RTN1 (reticulon 1)
- FST (follistatin)
- SUPV3L1 (Suv3 like RNA helicase)
- TSC22D3 (TSC22 domain family member 3)
- CAMK2N1 (calcium/calmodulin dependent protein kinase II inhibitor 1)
- DUSP6 (dual specificity phosphatase 6)
- CRYBG1 (crystallin beta-gamma domain containing 1)
- AKAP12 (A-kinase anchoring protein 12)
- SPP1 (secreted phosphoprotein 1)
- DUSP4 (dual specificity phosphatase 4)
- CTSC (cathepsin C)
- NRIP1 (nuclear receptor interacting protein 1)
- NR4A2 (nuclear receptor subfamily 4 group A member 2)
- HMGA2 (high mobility group AT-hook 2)
- TGFBR2 (transforming growth factor beta receptor 2)
- IER3 (immediate early response 3)
- AREG (amphiregulin)
- GDF15 (growth differentiation factor 15)
- CD9 (CD9 molecule)
- ETS2 (ETS proto-oncogene 2, transcription factor)
- PHLDA2 (pleckstrin homology like domain family A member 2)
- CDK5R1 (cyclin dependent kinase 5 regulatory subunit 1)
- PHLDA1 (pleckstrin homology like domain family A member 1)
- EGR2 (early growth response 2)
- TGFB1 (transforming growth factor beta 1)
- NFIL3 (nuclear factor, interleukin 3 regulated)
- SORL1 (sortilin related receptor 1)
- TIPARP (TCDD inducible poly(ADP-ribose) polymerase)
- JADE2 (jade family PHD finger 2)
- PEG10 (paternally expressed 10)
- ZFP36L2 (ZFP36 like 2 zinc finger CCCH-type)
- APOD (apolipoprotein D)
- COL4A5 (collagen type IV alpha 5 chain)
- LAPTM4B (lysosomal protein transmembrane 4 beta)
